Organism: Mus musculus
Source: Enrichr library HDSigDB Mouse 2021
Set type: gene signatures collected for Huntington's disease research
Resource: https://www.hdinhd.org/

Genes (53):
- Abhd3 (abhydrolase domain containing 3)
- Acox3 (acyl-Coenzyme A oxidase 3, pristanoyl)
- Acsf2 (acyl-CoA synthetase family member 2)
- Adtrp (androgen dependent TFPI regulating protein)
- Ahcyl2 (S-adenosylhomocysteine hydrolase-like 2)
- Antxr2 (anthrax toxin receptor 2)
- Atg12 (autophagy related 12)
- Atg4a-ps (autophagy related 4A, pseudogene)
- Bscl2 (BSCL2 lipid droplet biogenesis associated, seipin)
- C4b (complement C4B)
- Capn8 (calpain 8)
- Cd81 (CD81 antigen)
- Cib2 (calcium and integrin binding family member 2)
- Clpb (ClpB caseinolytic peptidase B)
- Crygn (crystallin, gamma N)
- Cyp7b1 (cytochrome P450, family 7, subfamily b, polypeptide 1)
- Dct (dopachrome tautomerase)
- Dio1 (deiodinase, iodothyronine, type I)
- Gabrb3 (GABRB3, gamma-aminobutyric acid type A receptor subunit beta 3)
- Ginm1 (glycoprotein integral membrane 1)
- Gjb2 (gap junction protein, beta 2)
- Glud1 (glutamate dehydrogenase 1)
- Gpx1 (glutathione peroxidase 1)
- Il13ra2 (interleukin 13 receptor, alpha 2)
- Lamp1 (lysosomal-associated membrane protein 1)
- Ldhd (lactate dehydrogenase D)
- Lifr (LIF receptor alpha)
- Lmf1 (lipase maturation factor 1)
- Mapkap1 (mitogen-activated protein kinase associated protein 1)
- Moxd1 (monooxygenase, DBH-like 1)
- Neto2 (neuropilin (NRP) and tolloid (TLL)-like 2)
- Nlk (nemo like kinase)
- Nudt7 (nudix hydrolase 7)
- Pepd (peptidase D)
- Pigk (phosphatidylinositol glycan anchor biosynthesis, class K)
- Polb (polymerase (DNA directed), beta)
- Rab5c (RAB5C, member RAS oncogene family)
- Rarres1 (retinoic acid receptor responder (tazarotene induced) 1)
- Rcan2 (regulator of calcineurin 2)
- Rfk (riboflavin kinase)
- Rhbg (Rh family B glycoprotein)
- Rpe (ribulose-5-phosphate-3-epimerase)
- Sdr9c7 (4short chain dehydrogenase/reductase family 9C, member 7)
- Slc22a1 (solute carrier family 22 (organic cation transporter), member 1)
- Slc22a7 (solute carrier family 22 (organic anion transporter), member 7)
- Slc25a17 (solute carrier family 25 (mitochondrial carrier, peroxisomal membrane protein), member 17)
- Stradb (STE20-related kinase adaptor beta)
- Tax1bp1 (Tax1 (human T cell leukemia virus type I) binding protein 1)
- Trhde (TRH-degrading enzyme)
- Ugt3a2 (UDP glycosyltransferases 3 family, polypeptide A2)
- Usp4 (ubiquitin specific peptidase 4)
- Vapb (vesicle-associated membrane protein, associated protein B and C)
- Wipi2 (WD repeat domain, phosphoinositide interacting 2)

Set: Liver RNA M3 Module (Brown) PMID26900923
Study: PMID:26900923
